Organism: Homo sapiens
Source: CM4AI KOLF21J CRISPRi Gene Perturbation Atlas, Harmonizome

Up-regulated genes (274):
A1CF, ABCB11, ABCC3, ACAT2, ACKR2, ACP4, ACSBG1, ACTC1, ACTR5, ADAM19, ADAM20, ALOX15, AMDHD1, ANKRD34A, ANXA10, APBB1IP, APOC4, ARHGAP10, ARL11, ARL17B, ASTN2, AVP, AWAT1, BICRA, BIN2,
BLNK, BMP2, BMX, BOK, BPI, BTG4, BTNL8, BTNL9, C22orf31, CASP5, CCDC13, CCDC185, CCIN, CCL27, CCR9, CD48, CDH23, CFAP65, CHAT, CHRDL2, CHRNA6, CISH, CNGA4, CNR2, CNTN3,
CPED1, CPHXL2, CPLX1, CPN2, CRH, CSGALNACT2, CST1, CTSK, CX3CL1, CXCL16, CYP46A1, CYP51A1, DBH, DCST2, DENND1A, DMBX1, DMRTC1B, DNAJB13, DOK3, DUSP10, DYDC1, DYTN, E2F4, ECT2L, EIF2AK3,
EIF3CL, ELF2, ELOVL2, EMP1, ESAM, ESCO2, ESR1, EXOC3L4, FAM163A, FAM221B, FAM241B, FAM3D, FAM90A26, FBP1, FCER1G, FCN3, FDFT1, FETUB, FGR, FLVCR2, FOXD1, FOXJ1, FUT3, GABRA1, GABRD,
GABRR1, GALNT2, GALT, GDF15, GFAP, GHRH, GHRL, GLYAT, GNRH1, GOLGA8R, GPHN, GPR75, GPRC5D, GRIN2C, GSC, GSDMC, GSTT2B, GUCY1A1, GUCY2D, GUCY2F, H2BC8, HAPLN2, HDAC4, HKDC1, HLA-G,
HMGCS1, HPX, HRH4, HSF4, HSH2D, HSPB2, IFITM10, IGF2, IMPG1, ISLR2, ITIH2, JAML, KCNA2, KCNE2, KCNH1, KCTD4, KIAA0930, KIF19, KL, KMT5A, KRT3, KRTAP10-6, LCAT, LCT, LGALS14,
LGR5, LIX1, LOC122526780, LOXL4, LPA, LPCAT2, LRMDA, LRRC25, LRRN4, LSS, LY6L, MAGEA10, MAGED4, MAP1LC3A, MAP3K7CL, MARVELD2, MED31, METTL2A, MFSD6L, MMP1, MOBP, MOG, MS4A15, MTHFS, MUSTN1,
MYO1A, NAA11, NDST4, NHERF1, NIN, NOX3, NPIPB8, NRAP, NRSN2, NT5DC4, NUDT4B, OLIG3, OPALIN, OPRM1, OR2A25, OR56B1, OR6B1, OR8J1, OSGIN1, PABPC1L2B, PATE1, PCDHGA4, PCDHGB2, PDE5A, PIK3C2A,
PITPNM3, PLA2G12B, PLPP4, POF1B, PRRX1, PRSS33, PSCA, PSMA8, PTPN14, RAPSN, RBBP8NL, RBM20, RCSD1, RELN, RMI2, RNF39, RSPH1, RSPH4A, SEMA4D, SERPINA11, SHISA8, SIRPG, SIX1, SLC12A3, SLC22A6,
SLC23A3, SLC24A5, SLC34A3, SLC35F3, SLC36A3, SLC38A3, SLC46A3, SLC6A7, SLCO1C1, SMPD3, SMPDL3A, SMTNL2, SNAI2, SOST, SOX7, SPINK4, SPMAP2L, SQLE, SRPX2, TEKT5, TGM2, TMCC2, TMEM233, TMEM31, TMEM52B,
TMEM59L, TRIM55, TSR1, TSTD2, TTLL10, TTLL12, UBAP2, UNC93A, UPK1A, UPK3A, VAX2, VIT, VTN, ZMYND15, ZNF274, ZNF33B, ZNF530, ZNF541, ZNF543, ZNF577, ZNF668, ZNF703, ZNF804B, ZNF830

Silenced gene: HMGCR
